Organism: Homo sapiens
Source: Enrichr library LINCS L1000 Chem Pert Consensus Sigs
Set type: genes differentially expressed after treatment with a drug or compound
Resource: https://maayanlab.cloud/sigcom-lincs/#/Download

Up-regulated or higher (242):
ABCC5, ACSL5, ADA, ADCY3, ADD3, ADM, AHCY, AK4, AKR1B10, AKR1C3, ALDH1A1, ALDH1A2, AMZ2, ANXA1, ANXA6, AOC1, APRT, ARHGAP32, ASAP2, ASH2L, ATIC, BAG2, BAMBI, BUB1, CA12,
CAPN3, CAPNS1, CASP10, CASP2, CCK, CDA, CDC20, CHST11, CHST15, CIAO3, CLEC11A, COL5A2, COX6B1, CREB1, CST7, CSTB, CTR9, CYBA, DAXX, DHRS3, DKK1, DLGAP5, DLX2, DNAJC9, DNMBP,
DOK5, DPEP1, DRC9, DYNLL1, ECI2, EEF1D, EFHD1, EIF2S3, EIF4A3, F13A1, FABP1, FAM3C, FBXO21, FERMT1, FLOT1, FNDC3B, FOXD1, GALNT10, GCFC2, GLG1, GLI3, GPI, GRB14, GSTO1, GSTP1,
HAT1, HDAC1, HMGA1, HMGB1, HNRNPL, HOXB7, HOXC6, HPRT1, HSBP1, HSP90AA1, HSPD1, HSPE1, HUWE1, IDH2, IER3, IFNG, IGFBP2, IL1B, IL1RAPL1, IL1RN, IMPDH2, IRF1, ITGA6, ITGB4, KDM6A,
KLHL21, KLK10, KLK11, KLK6, KRT13, KRT6A, KYNU, LDHA, LRBA, LRP4, LRRC17, MAGEA12, MAGEA3, MAGEA6, MAGEB2, MAP4K4, MAPK14, MCM6, MCUR1, MDM2, MEF2C, METTL5, MGAM, MICB, MKI67,
MMD, MMP11, MMP12, MNAT1, MPP1, MRPL18, MRPL23, MRPL57, MRPS16, MRPS18B, MSX1, MUC5B, MZT2A, NAB1, NCBP2, NEDD8, NINJ1, NME1, NRGN, NRN1, NT5E, NUDT3, NUTF2, NXT2, OARD1,
ODC1, OGA, OLFML3, OPHN1, PAPSS1, PCK1, PFN2, PI3, PIGP, PKM, PLAAT4, PLAT, PLAUR, PLBD1, PLCG2, PLK1, PLPPR1, PODXL, POLG2, POLR2F, POLR2G, POLR2L, POPDC3, PPP1R11, PRAME,
PRKCH, PRNP, PSMD2, PTBP3, PTTG1, RAC2, RALB, RBBP4, REEP5, RGCC, RHCG, RPL35A, RPL36, RPS4Y1, RPS5, RUBCNL, RUVBL2, S100A12, S100A7, S100A9, SATB2, SCD, SCD5, SERPINB1, SERPINB2,
SERPINB3, SERPINB6, SKAP2, SLC39A4, SLC4A1, SLIRP, SMC1A, SNRPD1, SNRPF, SP3, SPRR1B, SPRR2B, SPRR3, SST, STEAP1, TAC1, TAF10, TBC1D1, TFF3, TGFA, TGIF1, TLK2, TMEM258, TMEM38B, TOM1L1,
TPX2, TRAPPC2L, TRIM28, TRMT112, TSPAN5, TSPAN7, TUBB, TUBB2A, TXNIP, UBA1, UBXN7, VILL, XRCC5, YWHAZ, ZBTB18, ZNF185, ZNF395

Down-regulated or lower (247):
ABCC3, ACKR1, ACTG2, ADGRL2, ADH1B, ADO, AGT, ALOX5, ANGPT1, ANOS1, APOC1, APOE, APOH, APP, ARHGAP29, ARHGDIB, ARNT2, ASS1, AZGP1, BEX1, BEX3, BEX4, BICC1, BMP2, C1QA,
C3, C7, CADM1, CASD1, CCL19, CCN3, CD52, CD53, CDH6, CDR2, CEBPA, CEBPD, CFH, CGA, CHAC1, CHGB, CHRDL1, CITED2, CLU, COL9A2, CORO1A, CORO2A, CPB1, CPE, CPM,
CRABP1, CRYAB, CTNND1, CTSC, CXCL2, CXCL6, CYB5A, CYP4B1, DAB2, DDX3Y, DEGS1, DENND1B, DHDDS, DHRS2, DIXDC1, DNAJA3, DNAJC1, DPP4, DPYSL2, DSE, DTX4, E2F2, EDEM1, EGR2, EIF1AY,
EPB41L3, EPHA3, EXPH5, EXT1, FBLN5, FCER1A, FHL1, FILIP1L, FKBP4, FLRT3, FMO2, FNBP1, FRY, GGTLC1, GLIPR1, GNA14, GNA15, GNG11, GOLT1B, GPNMB, GPR183, GPRC5C, GPX3, GSPT2, GSTT1,
GUCY1A1, HAVCR1, HCLS1, HGD, HLA-DQA1, HOPX, HPGD, HSD17B6, HSPB8, HYOU1, IFNGR1, IKZF1, IL7R, INA, INSM1, IRF8, ITGA8, ITGB2, JCHAIN, KCND3, KCNJ16, KCNK3, KDM5D, KIF5B, KRT18,
KRT7, KRT8, LDOC1, LGMN, LIMCH1, LMO3, LMOD1, LPAR1, LRRN3, LSP1, LYZ, MAP3K5, MAP7, MAP9, MCAM, MEIS2, MEST, MICAL2, MMP1, MMP7, MRPL13, MS4A12, MT1E, MT1M, NAV2,
NEBL, NEDD9, NID2, NNMT, NOTCH2, NVL, OLR1, OPN3, OSMR, P3H2, PACSIN2, PAGE4, PAPSS2, PCP4, PDIA3, PDLIM2, PEG10, PHACTR2, PID1, PLA2G2A, PLCB4, PLEKHM1, PMM2, PON2, PON3,
PPP1R13B, PRKACB, PRR15L, PRSS8, PRUNE2, PTGER4, PTN, PTPRM, PTPRN2, PXDN, PYROXD1, RBP4, RBPMS, REEP1, RET, RGS1, RGS5, RPS6KA2, RTN1, RTN2, SCG2, SCG5, SCGB1D2, SDC4, SDS,
SEZ6L2, SFTPA2, SGCE, SH3BGRL, SLC1A1, SLC34A2, SLC38A1, SNX7, SOCS2, SOD3, SPAG16, SPINK2, SPINT1, SPOCK1, SPOCK2, SRGN, SSBP2, STMN2, SVEP1, SYBU, TAGLN, TAGLN2, TARP, TCTA, TFPI2,
TGFB2, TGFBI, THBS1, TIGAR, TIMM17A, TIMP1, TLE2, TLE4, TMEM165, TMEM45A, TMEM47, TNFRSF11B, TNFRSF21, TRIB3, TUBA1A, TUFT1, TXNDC9, VLDLR, WFDC1, XYLT1, ZBTB16, ZBTB20

Gene set: TG-100801
